FOXM1 (DataSet_01_77)
Homo sapiens, KnockTF

Method: differential expression after knockdown or knockout of a transcription factor or cofactor; direction is not given

Most changed genes, in the source's order (500):
INHBE, TAC1, GDF15, S100P, DDIT3, UTS2, ASS1, CNTN4, TXNIP, NUPR1, TRIB3, MIX23, TSLP, AREG, MEGF10, RCAN2, CTH, SESN2, FKBP10, UPP1, NIBAN1, ECM2, TXK, CCNA1, SERPIND1,
ATF3, TMEM200A, EGR1, LIF, PSENEN, ALDH1L2, SLC3A2, FOXM1, PPP1R15A, SGCG, CXCL3, NTS, CDKN3, PMAIP1, CHAC1, DDIT4, TMTC2, GBA3, MAP1B, NUCKS1, NR2F1, PGCKA1, PTPRZ1, PLA2G7, ST8SIA4,
ITGA1, LONRF2, PCK2, TNFRSF12A, CEBPG, SARS1, CAMTA2, SLC7A5, LMNB1, CD200, UBE2M, LRRC17, SH2D1B, IL24, PCDH9, CNTN3, GEM, DOCK4, RDH10, ERAP1, SLC14A1, H1-0, EEF1A2, DKK1, KRT81,
IL7, NPM3, CBX5, SLAIN1, LCN2, GNB2, SUSD5, NCALD, DNER, COL12A1, IL12A, ABTB3, TMEM192, ABAT, PXDN, HMCN1, TSPAN12, RAPGEF4, FAM13B, GADD45A, NEFL, LOC646903, SYTL2, C19orf33, TROAP,
GFPT1, SLFN5, KLF5, SPRR2B, PLCB4, MRPL2, RP2, RHOBTB1, SYT11, MALAT1, EPHX1, DUSP5, LRRC4B, FAM78B, CLDN1, ATP10D, GHR, MAP4K3, FRMD4B, BEX2, CNOT3, AARS1, F2RL1, ATG12, CA9,
SLC22A15, C5orf58, KBTBD6, RCBTB2, EIF5A, H2BC21, JAKMIP2, ARHGEF2, PYCR1, PCDH7, PDGFA, ARC, KIFC1, ZNF670, FAT4, XAB2, RGS5, MMP10, MAZ, RBCK1, JAG1, EML1, TMEM154, LY96, CARD6,
RCAN1, VEGFA, GABRG1, PHLDA3, MMP8, TAFA2, BMP2, VASP, AP1S1, SLC7A11, IL20RB, TCN1, NRSN2, TPRA1, ANKRD45, PAG1, NHS, NEK3, PIP5K1A, SLC31A1, RPL39L, PSPH, XYLT1, NEK2, STT3A,
ZFPM2, INO80B, PCGF1, MOAP1, TUBA1A, IFRD1, CEBPB, MIDN, PCSK1, PRDM13, LCTL, ARHGEF3, AKNA, UBE2C, SNHG32, FOSL1, C16orf54, FKBP8, MYH15, PRKAB2, ANKFN1, RHOV, SYT1, CRISPLD1, ABCG1,
KCNJ2, SHTN1, GPSM2, SRD5A1, SNORA21, SHISA2, RFX7, HINT3, SLC24A3, NFIL3, OPHN1, ATP1B1, MID1IP1, FGFRL1, SPP1, BCAT1, FMNL2, NETO2, FBN1, LOC730101, AKT1S1, GARS1, BHLHE40, TOGARAM1, OLFML3,
KLF4, FUS, SERPINE1, CXCL2, COL13A1, RGL1, MAP3K9, SERPINI1, MAL2, MAMLD1, BSG, PRKAR2B, S100A1, ID2, TMEM87B, LOC728392, NCAM2, PCYOX1, THOC6, EZR, PALM2AKAP2, IFIT2, KIF3B, B3GNT7, DNAJC17,
JOSD2, FREM1, ART3, UBE2S, ACTN4, LGR4, KMT5A, MRPL38, SULF1, C8orf48, SALL1, CORO2B, IDS, PIGW, ZNF850, SYBU, F2RL2, PHLDB2, MYO5A, EPHA4, HNRNPL, GPR137B, DIPK1A, CDC42EP5, HSPB8,
TGFB1, ADAT1, TBCCD1, MBTD1, MCTP1, TIAM1, CYP4X1, F2R, COL4A5, CENPB, LYZ, SLCO5A1, IL17RD, E2F7, EEIG2, FUT1, PKIA, ARPP21, NR4A1, E2F8, U2AF1L4, DUS1L, MAP3K2, PCDHGC3, EML6,
PHGDH, NDUFA7, SLC27A3, GOT1, FZD1, IFT70B, DAPK1, ASB9, TAF15, DLG5, KCNQ5, FAM241A, ZHX1, PRKX, HAS3, MED1, SYNGR3, RAI14, CENPA, ALDOC, CERK, PKD2, KCNMA1, RHOF, PTPDC1,
ZNF431, SORCS1, PGAP1, TP53, SNX8, BCHE, LRRC23, DOHH, ANKRD34A, NOVA1, FRY, CCND1, CHST2, CBS, SAMD8, COL6A3, TPTE, KIAA1549, SMOX, THRB, PDGFD, SACS, TRAPPC2, MBIP, MACROD1,
SLC43A1, DISP1, GJB3, EYA1, RHBDD1, CD1D, TBC1D5, ANXA10, ZNRF3, GPX3, PDE4D, FAM117A, PTPRO, ZNF782, DOCK11, HCFC1R1, REV3L, WARS1, KBTBD3, LINC02915, HSDL1, NUP153, PLAGL1, ZC3H12C, FNBP1L,
ANKLE1, ZYG11A, SAMTOR, DNAJC6, CPOX, LPAR6, ZNF804A, AVPI1, SLC2A3, PAM16, ZNF397, OPLAH, OLIG1, SLC22A4, H2BC12, PTMS, CCNA2, KCTD12, SOBP, SFN, EIF2AK4, MSL2, GRB10, LRRK2, MATCAP2,
HOXB9, PIK3R3, EML2, GAS2L3, CCDC124, BLVRB, CLCN7, WASF1, YWHAE, ADAMTS1, ST3GAL5, GPT2, PTPRS, IFIT1, PSD3, CCNB2, NECTIN3, TM7SF2, INTS2, GASK1B, PLD3, DLX2, IL7R, GIMAP2, ST6GALNAC2,
GTF2H4, ANKHD1, CCN3, DDR2, TIMM44, GLIS3, SKA1, GJA3, CACNA2D1, CCDC78, ANXA6, COL6A2, MANSC1, TMEM187, AGPAT2, AP3S1, TLCD4, KIF2C, UBE2D1, CCPG1, SCAMP4, LRP11, ASAP2, TNFRSF11A, ADGRL4,
GRINA, TMEM131L, SMARCB1, PPP1R14B, L3MBTL3, AP2A1, TNFRSF1A, IRS1, FBLL1, ZNF251, HMGB3P1, VGF, ST6GALNAC4, GADD45B, LRTM2, RBM47, EID2B, RIN2, TMPRSS11D, SNX21, ACY1, CEP76, HEATR5A, MFSD6, ZNF623,
SNORA72, KLHL13, TPST2, ARL6IP1, ANO3, PLEKHM3, HOXA1, GTPBP2, IER2, TSPYL4, FUZ, CARMIL3, ELP1, ZC3HAV1L, LSM2, MXD1, HEG1, ARFRP1, SPTBN2, SLC26A6, VIT, ZNF211, HIBADH, CCDC27, EPHX3
